Gene list: BRD-K60557007
Species: Homo sapiens
Database: Harmonizome dataset LINCS L1000 CMAP Chemical Perturbation Consensus Signatures
Set type: small molecule perturbation
Association: gene-small molecule associations by differential expression of gene following small molecule perturbation
Measurement: gene expression by L1000 assay

Increased expression (190):
APIP, MELK, SENP7, WASHC3, DNAAF2, SDHD, PSMA3, TMED7, GTF2A2, COMMD10, MRPL3, UBE2K, TPRKB, TMEM14B, TAF9, MRPS33, CNIH1, TRMT11, RWDD3, PCLAF, PRDX3, DUS4L, CHMP5, NUP37, METTL5,
ATF1, ANAPC10, PTER, MRPL13, GSAP, ZC3H15, ZMYND11, LAMTOR5, ARMC1, BAG2, NDUFB6, DELE1, CDKN2AIP, NDUFS4, MAD2L1, DERA, REXO2, RPRD1A, RPE, SDHAF3, ACADM, CEP170, EEF1E1, TEFM, GIN1,
TRMT61B, DCTN6, MED21, DCK, MRPL42, TMEM126B, PTPRC, GALK2, UCHL5, EIF3M, SRP9, SCARF1, CYB5R4, NEDD4, TMOD2, TUSC3, CTBS, CYTL1, NAA15, PIGC, BRIX1, SELENOF, ARL5A, CKS1B, CXCL10,
STRN3, ODR4, ACOT13, PLXDC1, MRPL33, MRPS30, CST1, KRIT1, WIPF1, NIF3L1, CHCHD3, LINC00115, PRKRA, LYPLA1, FANCL, EXOC5, TLR7, ZWILCH, KIF5B, PLS3, KCNJ8, DR1, TCEAL1, FDX1, FAIM,
RAB28, EVI2A, RTRAF, SNRPE, RFC4, MAGOHB, COX7C, UBE2V2, TFB2M, CDKL3, TLR1, DARS1, TRMT13, WDR12, GTF2H5, ZNF280D, SMC2, MLLT10, LAMC1, ADPRM, CCDC90B, AUH, MRPL22, MRPL39, APOBEC3B,
DUSP12, ITGA4, GLIPR1, ENTPD1, IARS2, ZNF22, PCID2, STAU2, NUDT6, IPO5, MRPL16, CDKL1, ARGLU1, SPTSSA, FCGR2A, MS4A4A, HEATR3, NCK1, PDCD10, HGF, CTNNAL1, HDGFL3, C1D, ARL1, PRMT3,
TGIF1, MMADHC, CEP83, RSL24D1, POLE2, CD58, SMIM8, OGFRL1, MAIP1, NDUFB3, SMAD5, GOLGA6A, MTX2, PPIC, MCFD2, RGS1, FAM216A, CD86, MARCHF7, GLRX3, POLI, SCFD1, DDX46, CCDC82, TBL1XR1,
ZZZ3, SKIC3, MSR1, SCAMP1, SNRPD1, CST4, RAB23, PIBF1, RASA2, ZBTB1, MERTK, NARS2, MRPS28, FASTKD3, ZNF141

Decreased expression (295):
MYBL2 SEC61A1 TRIM28 CSK EEF1A2 EEF2 ARPC4 CIRBP GNAI2 PYGB CLSTN1 CEP131 PPP2R1A PRPF6 PODXL2 PAK4 MGAT1 AP2A2 TMEM222 TECR SLC35C1 WDR62 PEX2 NAP1L4 RUNDC3A
NUCB1 TOP6BL SRRT SGTA TIMP2 BRMS1 AATF FAM53B SEC24C LMBR1L CXXC1 PRKCSH SMARCD2 PNPLA6 RANGAP1 ZC3H3 SUPT5H MNMIP1 FLOT2 RPS9 POR ABCF3 CACFD1 KIF22 IP6K1
ETFB GRIK5 POLD2 FURIN COLGALT1 NADSYN1 PLOD3 VPS4A KLHL25 ENTPD6 LIG1 DCTN1 AP5Z1 ILRUN LRP3 ERCC2 NECTIN2 ACTR1A CLPTM1 TUBB3 PSAP RHOG ATP6V0D1 SUPT6H CTSD
APMAP ZNF408 INTS1 ASCC2 NDUFV1 DAPK3 CCDC9 RECQL5 MBD3 LRCH4 GPC1 ATP6AP1 ACOT7 CDC34 PCSK7 ATP13A2 NUDC USP5 ATG9A UBA1 USP11 EIF3B FZR1 DNM1 BCORL1
SCARB1 MIER2 GP9 HECTD3 RALY DOHH FANCA SFXN3 RETREG3 TMEM8B WNT4 PSMC4 SND1 IFT122 ZMIZ2 TFPT RBM42 SAFB GPX4 CHMP1A KDM5C MAP2K2 PICK1 MAD1L1 YKT6
GTF2F1 MAPKAPK2 TUBGCP2 TRAFD1 RPS6KB2 MMP15 PSMD13 DYNC1H1 MAN1B1 BCAP31 RANBP3 CPTP PLXNA3 HR CLIP2 SLC12A9 CYTH2 PPP6R1 SH3GL1 SCAMP3 TOLLIP RNF2 CD81 RASSF7 ARFGAP2
AKAP8L ABCB8 GPI TBC1D17 PHKG2 TAOK2 SYT5 ZBTB17 TGM5 BSCL2 PLD3 USF2 TBCD ABCA7 HNF1A CLTB MVP SLC25A44 CCT3 PTCRA XAB2 SGK2 PRPF19 IRF3 CDK5RAP2
FUS ZNF574 SF3A2 ERP29 SUGP1 SLC25A28 SLC6A8 MED9 BRD9 G6PD TSSC4 PALM HSPBP1 PELP1 ARHGEF1 NOC4L GTF3C1 SMG5 ITPKC SNRNP200 BAZ1B HACL2 YJU2 XRCC1 GDAP1L1
GRK6 ADGRB1 ZBTB48 HROB SCAMP2 TFF1 PTPN6 CHD8 ATP13A1 GIT1 SERINC3 AAMP SMG6 PIP5K1C AUP1 CELSR3 MED16 PCYT2 DGAT1 IGFBP2 OAZ2 AP2S1 PCSK1N GPAA1 RNF40
SLC12A4 UBE4B KDM4A ATOSB PRRC2A SLIT1 NRBP1 PTBP1 PFKL CARS1 SIRT6 PLXND1 STARD3 KIAA0513 TOM1 BAG6 YIPF3 SLC67A1 TATDN2 GPR137 DCAF11 ATP9A IQCE RNPEPL1 SBF1
TRPM4 SYMPK GBF1 REEP2 OGFR ATP6V0A1 HIF1AN BLTP2 NCAPH2 SLC38A12 NAPA PLEKHM2 TBX19 ZNF821 PKMYT1 ARHGEF4 NADK IDH3G RXRB SNRPA MYH7B TM7SF2 MAP1S ADAP1 UBE2O
RRBP1 DCAF15 MAZ TTC39A MMP17 MAPK3 EXOC3 NOC2L RAPGEFL1 HNRNPUL1 KMT2B RBM38 DUSP8 RAD9A SART1 CEBPA WAS CLN6 LRRC36 GNL1
